Gene list: BRD-K39944607_32937_NPC_24.0_h_10.0_um
Species: Homo sapiens
Database: Harmonizome dataset LINCS L1000 CMAP Signatures of Differentially Expressed Genes for Small Molecules
Set type: small molecule perturbation
Association: gene-small molecule associations by differential expression of gene following small molecule perturbation
Measurement: gene expression by L1000 assay

Increased expression (71):
1060P11.3 ACAA2 AMIGO2 ANKRD10 ANXA1 API5 AQP3 CASP1 CAV2 CD36 CD44 CD59 CREBL2 CSNK1E CXCL14 DEFB1 DSP FGL2 FHOD3 GAL GPX3 HIC2 HSPB8 ID4 IFI16
IGL JAG1 JCHAIN KCTD12 KLK10 KLK5 KLK7 KLK8 KRT1 KRT14 KRT17 KRT23 KRT6B LEF1 LGALS3 LORICRIN LYPD3 MARCHF6 MDK ME1 MT1E MYOF NIBAN1 PCDH7 PECR
PERP POSTN PRKAR2B PTPRN2 S100A7 SCGB2A1 SCGB2A2 SELENOP SERPINA1 SERPINA5 SERPINB5 SLC2A3 SLPI SPON1 STC1 TCEA2 TFAP2A TMEM45A TUBB2A VTCN1 WLS

Decreased expression (61):
- GPX1 (glutathione peroxidase 1)
- DKK1 (dickkopf Wnt signaling pathway inhibitor 1)
- KRT13 (keratin 13)
- GALNT1 (polypeptide N-acetylgalactosaminyltransferase 1)
- ODC1 (ornithine decarboxylase 1)
- NQO1 (NAD(P)H quinone dehydrogenase 1)
- ASAH1 (N-acylsphingosine amidohydrolase 1)
- SRRM2 (serine/arginine repetitive matrix 2)
- RPS11 (ribosomal protein S11)
- CXCL8 (C-X-C motif chemokine ligand 8)
- FIS1 (fission, mitochondrial 1)
- AK1 (adenylate kinase 1)
- LTF (lactotransferrin)
- MALL (mal, T cell differentiation protein like)
- AOPEP (aminopeptidase O (putative))
- NEAT1 (nuclear paraspeckle assembly transcript 1)
- KIT (KIT proto-oncogene, receptor tyrosine kinase)
- MAGED1 (MAGE family member D1)
- SPINT2 (serine peptidase inhibitor, Kunitz type 2)
- AGR2 (anterior gradient 2, protein disulphide isomerase family member)
- TAF10 (TATA-box binding protein associated factor 10)
- MGP (matrix Gla protein)
- MET (MET proto-oncogene, receptor tyrosine kinase)
- CIRBP (cold inducible RNA binding protein)
- GALE (UDP-galactose-4-epimerase)
- UPF3B (UPF3B regulator of nonsense mediated mRNA decay)
- PENK (proenkephalin)
- TGFB1I1 (transforming growth factor beta 1 induced transcript 1)
- TPM2 (tropomyosin 2)
- NOTCH1 (notch receptor 1)
- EDF1 (endothelial differentiation related factor 1)
- TGM2 (transglutaminase 2)
- SCAND1 (SCAN domain containing 1)
- PLAU (plasminogen activator, urokinase)
- B4GALT1 (beta-1,4-galactosyltransferase 1)
- AMDHD2 (amidohydrolase domain containing 2)
- KCNMA1 (potassium calcium-activated channel subfamily M alpha 1)
- SRSF6 (serine and arginine rich splicing factor 6)
- SERPINE2 (serpin family E member 2)
- COL5A1 (collagen type V alpha 1 chain)
- KLF2 (KLF transcription factor 2)
- COL9A3 (collagen type IX alpha 3 chain)
- KCTD5 (potassium channel tetramerization domain containing 5)
- GPI (glucose-6-phosphate isomerase)
- NME4 (NME/NM23 nucleoside diphosphate kinase 4)
- PRAF2 (PRA1 domain family member 2)
- PGD (phosphogluconate dehydrogenase)
- ELOVL6 (ELOVL fatty acid elongase 6)
- AKR7A2 (aldo-keto reductase family 7 member A2)
- PGC (progastricsin)
- LTBP3 (latent transforming growth factor beta binding protein 3)
- ZBTB18 (zinc finger and BTB domain containing 18)
- STUB1 (STIP1 homology and U-box containing protein 1)
- JUN (Jun proto-oncogene, AP-1 transcription factor subunit)
- PNKP (polynucleotide kinase 3'-phosphatase)
- SKIC2 (SKI2 subunit of superkiller complex)
- RFX5 (regulatory factor X5)
- METRN (meteorin, glial cell differentiation regulator)
- UBE2A (ubiquitin conjugating enzyme E2 A)
- H1-0 (H1.0 linker histone)
- HNRNPL (heterogeneous nuclear ribonucleoprotein L)
